CPC013 MCF7 24H-prestw-550-10.0
Homo sapiens, Enrichr library LINCS L1000 Chem Pert

Set type: genes differentially expressed after treatment with a drug or compound
Resource: https://clue.io/

Up-regulated or higher (44):
LOC100499177 EP300 SYNGR3 CD93 SSTR3 SMC1A USP14 ARF6 BNC2 IL16 CLEC2B GNAI3 SLC29A1 MAPKBP1 GLI2 TP53 ATP6V0E1 ALDOB MBNL1 RBMS1 PMM2 EHD1 ANKRD12 PTK2B ARHGAP25
CD81 ERGIC3 TTC23 CCL19 CYLD CALM1 SLC22A1 ALDH9A1 DAP AAGAB CRYZ SIKE1 ANKRA2 TMEM258 CLN3 CACFD1 PROS1 BRCA1 OTOF

Down-regulated or lower (47):
ACAT2, ANK1, ARIH2, ARSJ, ATP6V0A1, AUP1, BCL7A, BTD, CAPN3, CASP2, CISD1, CNOT4, COPS7B, COPS8, CPA2, CPSF7, CREBZF, CSNK1A1, CSTF1, DOCK9, DPT, DUSP3, ETF1, GABBR2, GAR1,
IL1R1, IRF5, KCND2, KCND3, LBR, LHCGR, LSR, MTCL1, NAV2, NET1, NOTCH1, NR4A2, NRIP3, NRSN2, PIN1, PTMA, SLF2, TACC2, TAOK2, WEE1, YRDC, ZNF132
